BRD-A19736161_ondansetron_VCAP_6.0_h_10.0_um
Homo sapiens, Harmonizome dataset LINCS L1000 CMAP Signatures of Differentially Expressed Genes for Small Molecules

Set type: small molecule perturbation
Association: gene-small molecule associations by differential expression of gene following small molecule perturbation
Measurement: gene expression by L1000 assay

Increased expression (15):
ALCAM ASAH1 COL11A1 COL14A1 EFEMP1 FXYD3 GAB2 GPX2 IGFBP6 MAFF PLAGL1 SERPINB3 TLE4 TPD52L1 TRIM22

Decreased expression (18):
ATM, CCL5, CRK, CXCL9, GNA11, LGALS1, LIMCH1, MARCKS, MRPS16, NFIB, NPTX2, PRR7, RGS10, SEL1L3, SLC35F2, TGOLN2, TNFSF10, VWF
